Set: CRCGN008_HEPG2_24H:M16
Species: Homo sapiens
Database: Harmonizome dataset Carcinogenome Chemical Perturbation Carcinogenicity Signatures
Description: 2-(chloromethyl)pyridine.hcl 4.92 um perturbation at 24 h in HEPG2 (Carcinogenome)
Set type: small molecule perturbation
Association: gene-small molecule perturbation associations by differential expression of gene following small molecule perturbation
Measurement: gene expression by L1000 assay

Increased expression (56):
CHMP6 VPS28 ADRB2 E2F2 AGL P4HTM HERC6 C2CD2 EPN2 DYNLT3 SSBP2 BPHL GPER1 EPHB2 TIAM1 MAP7 HSPA1A PRR15L IKBKE HEBP1 HLA-DRA LOC122526780 GATA2 LCN2 CCNF
SPRR2B EVPL CHN1 EPHA1 IGFBP6 PUF60 S100A12 SMG6 TBL1XR1 NMU WDR4 MAP3K8 SERPINB8 CAPN5 NEK4 LRIG3 HSD17B1 CNPY3 PRMT7 IVL TRIOBP EPHA3 GARRE1 ADGRB1 CSF3
ATXN7 MAPKAPK2 TGM1 GPAA1 RAB40C TNNC1

Decreased expression (53):
- TRIB3 (tribbles pseudokinase 3)
- GNAS (GNAS complex locus)
- OXA1L (OXA1L mitochondrial inner membrane insertase)
- ADI1 (acireductone dioxygenase 1)
- LAP3 (leucine aminopeptidase 3)
- IARS2 (isoleucyl-tRNA synthetase 2, mitochondrial)
- CASP7 (caspase 7)
- CCDC86 (coiled-coil domain containing 86)
- SLC35F2 (solute carrier family 35 member F2)
- LYPLA1 (lysophospholipase 1)
- ST6GALNAC2 (ST6 N-acetylgalactosaminide alpha-2,6-sialyltransferase 2)
- CCNB2 (cyclin B2)
- SLC7A5 (solute carrier family 7 member 5)
- ALDH1A1 (aldehyde dehydrogenase 1 family member A1)
- CD320 (CD320 molecule)
- PABPC3 (poly(A) binding protein cytoplasmic 3)
- RPN2 (ribophorin II)
- FAU (FAU ubiquitin like and ribosomal protein S30 fusion)
- RPL38 (ribosomal protein L38)
- RGS19 (regulator of G protein signaling 19)
- PABPC1 (poly(A) binding protein cytoplasmic 1)
- GDF15 (growth differentiation factor 15)
- MRPL15 (mitochondrial ribosomal protein L15)
- CUL1 (cullin 1)
- ATP5F1E (ATP synthase F1 subunit epsilon)
- NPIPB5 (nuclear pore complex interacting protein family member B5)
- RLIM (ring finger protein, LIM domain interacting)
- FHL2 (four and a half LIM domains 2)
- CIC (capicua transcriptional repressor)
- RPS13 (ribosomal protein S13)
- SLC35G2 (solute carrier family 35 member G2)
- RPLP2 (ribosomal protein lateral stalk subunit P2)
- RPL9 (ribosomal protein L9)
- RBM34 (RNA binding motif protein 34)
- MAP4K4 (mitogen-activated protein kinase kinase kinase kinase 4)
- CSNK2B (casein kinase 2 beta)
- RB1CC1 (RB1 inducible coiled-coil 1)
- RPS24 (ribosomal protein S24)
- RPL23A (ribosomal protein L23a)
- RPL32 (ribosomal protein L32)
- RPS7 (ribosomal protein S7)
- RPS17 (ribosomal protein S17)
- PIGP (phosphatidylinositol glycan anchor biosynthesis class P)
- ATF4 (activating transcription factor 4)
- MTNAP1 (mitochondrial nucleoid associated protein 1)
- ZNF286A (zinc finger protein 286A)
- DNAAF5 (dynein axonemal assembly factor 5)
- UBC (ubiquitin C)
- CHCHD2 (coiled-coil-helix-coiled-coil-helix domain containing 2)
- IDO1 (indoleamine 2,3-dioxygenase 1)
- RPL41 (ribosomal protein L41)
- ELAVL2 (ELAV like RNA binding protein 2)
- TPT1 (tumor protein, translationally-controlled 1)
